Organism: Mus musculus (genes given as human orthologs)
Source: ChEA3 benchmark signatures
Content: genes that go up after a single transcription factor is knocked out, knocked down or overexpressed (GEO study)

Genes (310):
ABCA1, ACAA2, ACACB, ACADL, ACADM, ACADS, ACO1, ACO2, ACOT2, ACOX1, ACSL1, ACSS2, ACTA1, ACTA2, ACTN2, ACY3, ADHFE1, ADIPOQ, ADIPOR2, AGPAT2, AGPAT3, AGT, AK1, AKT2, ALAD,
ALAS1, ALAS2, ALDH6A1, ALDOA, ANGPTL2, AOC3, AP2S1, APLP2, APOBEC2, APOC1, APOE, AQP1, AQP7, ATP1A2, ATP2A1, ATP5F1B, ATP5F1C, ATP5F1D, ATP5MF, ATP5PD, B2M, BCAT2, BCKDHB, BGN, BNIP3,
BSCL2, BSG, BTBD19, C1QB, C1QC, C3, CAPNS1, CASQ1, CAT, CAV1, CD34, CD36, CD81, CD93, CDH5, CDKN1A, CDKN1C, CDO1, CEBPA, CFD, CHCHD10, CHPT1, CIDEA, CIDEC, CKM,
CLDN6, CLUH, COL1A1, COL1A2, COL6A1, COQ8A, COQ9, COX4I1, COX5B, COX6A1, COX6B1, COX7A1, COX8A, COX8BP, CPT1B, CPT2, CRAT, CTSB, CYC1, CYCS, DAG1, DBI, DCN, DEFB1, DES,
DGAT1, DGAT2, DHRS3, DLST, ECH1, ECHS1, ECI1, EEF2, EFEMP1, EFEMP2, EGLN3, EHD1, EIF3F, EIF4EBP1, ENO1, ENO3, ESYT1, ETFB, FABP4, FAH, FASN, FASTK, FCGRT, FDFT1, FGFRL1,
FHL1, FMO1, FN1, FXYD1, GAMT, GAPDH, GLUL, GPD1, GPX3, GPX4, GRHPR, GRINA, GRN, GSN, GSTP1, GSTZ1, GYG1, H1-2, HADH, HADHA, HCAR1, HSPB6, HSPG2, HTRA3, IDH3A,
IDH3B, IDH3G, IFI27, IFITM2, IFITM3, IGFBP4, IL5, INSIG1, ISLR, KCNK3, KLHL41, KRT16, KRT17, KRT6A, KRT6B, KRT77, KRT8, KRT80, LAPTM5, LCE3B, LCE3C, LETMD1, LGALS12, LGALS3BP, LGALS9,
LGMN, LIPE, LPCAT3, LPIN1, LPL, LY6E, MALL, MCEE, MCRIP2, MDH2, MEST, MFAP5, MFN2, MGLL, MGST1, MKNK2, MMD, MMP2, MRAP, MRPL34, MT-CO2, MYBPC1, MYH8, MYL1, MYL4,
MYMK, MYOZ1, NDNF, NDRG2, NDUFA10, NDUFA6, NDUFAB1, NDUFB11, NDUFB4, NDUFB6, NDUFB9, NDUFC2, NDUFS2, NDUFS3, NDUFS7, NDUFS8, NDUFV1, NEB, NID1, NNMT, NOP53, OGDH, OVOL2, OXA1L, PCK1,
PCOLCE, PDHB, PDK2, PEX16, PGAM1, PGD, PGM2, PIGQ, PLAGL1, PLD3, PLIN1, PLIN2, PLIN4, PLOD1, PLOD3, PLPP3, PLXND1, PNPLA2, PPARG, PPP2R1A, PRELP, PRKACA, PRXL2A, PSAP, PTGES,
PYGM, REEP6, RETN, RHOC, RHOJ, RMRP, RPL15, RPL36, RPL39, RPL41, RRAS, S100A1, SAMM50, SCAND1, SCARB1, SCARNA17, SDHA, SDHB, SDHC, SDHD, SERPINF1, SH2B2, SIK2, SLC16A3, SLC1A5,
SLC25A1, SLC25A10, SLC25A11, SLC27A1, SLC2A4, SLC36A2, SLC3A2, SNORA52, SNORD82, SOD1, SOD2, SOSTDC1, SPARCL1, SPRR2D, SREBF1, SRGN, SSR2, SUSD2, TCN2, THRSP, TMBIM6, TMEM120A, TMEM176B, TNNC2, TNNT3,
TPI1, TPM2, TPPP3, TPSAB1, TPSB2, TSHR, TST, TTN, UQCRC1, YPEL3

Experiment: OVOL2 OE MOUSE GSE55074 CREEDSID GENE 2603 UP
